Organism: Rattus norvegicus
Source: Enrichr library DrugMatrix
Set type: genes differentially expressed in rat or human cells and tissues after a compound
Resource: https://ntp.niehs.nih.gov/drugmatrix/

Up-regulated or higher (339):
Tmem134 Slc22a1 Psmd6 Grpel1 Avpr1a Csde1 Mgat4b Slc25a20 Babam2 Cfi Anapc11 Rnase4 Gnmt Eef1g Canx Cmpk1 Selenow Acaa1b Rdh11 Tp53i13 C18h18orf32 Pgrmc1 Secisbp2l Isoc2b Akr1d1
Rab29 Pnrc2 Rdh16 Rnaset2 Serpind1 Sult1e1 Pgk1 Ppa1 Azgp1 Aldh6a1 Timm10 Iah1 Mrps24 Rps17 Gspt1 Pip4p1 Nit2 Rpl10a Farsb Fmo3 Cmbl Rpp14 Pcsk6 Tprg1l F10
Ctsc Hmgn1 Pxmp4 Trap1 Ca3 Cyp2c22 Gstm1 Gsta3 Manf Sod1 Acy1 Hprt1 Mrpl16 Atp5pb Pole4 Mrpl27 Yipf1 Ndufv2 Ccl6 Amacr Aif1 Gbe1 Tmem14c Lrp11 Pfdn5 Cd302
Mst1 Retreg1 Tmem9b Sdf4 Scarb1 LOC679725 Ptgis Yrdc Ubl4a Itih4 Acsl4 Polg2 Washc3 Cyp3a18 Naxe Thada Abcc2 Slc25a33 Otc Pigu Selenop Serpina3m Apoc1 Rnf19a Pcca
Ccdc47 Prkd3 Tram1 Pdia3 Kmo Cdh1 Hsd17b6 Puf60 Atp5mc1 Mcee Il6r Herpud1 Rpl18 Usp2 Polr2i Ugp2 Aph1a Sult1b1 Peli1 Btf3 C5l1 Comt Gamt Sec22b Fth1
Itpa Hsbp1 Lamp1 Mtss1 HSD3B Nsun2 Fahd2a Rarres2 Hibadh Tns1 Cbs Rcl1 Serp1 Upb1 Copb2 Prodh1 Itih3 Esd Nr1h3 Tm4sf4 Sult2a1 Slc2a2 Ivd Bkgd Txn1
Acads Cp Cd1d1 Ubl3 Ivns1abp Uox Sephs2 Arl1 Pfkfb1 Lmbrd1 Ahcy Echs1 Ndufs7 Rpl23 Tmed2 Snw1 Optn Tardbp Adhfe1 Htra1 Fam120a Rcbtb2 Ak3 Atp5po Gk
Tars1 Plg Csad Sec11a Map2k5 C4bpb Lamtor2 Cyp2e1 Ppp2r1b Eif2s2 Stau1 C17h6orf62-ps1 Ubqln1 Glyatl2 Nudt21 Myo1b Atp5mf Grhpr Fgb Mtch2 Acadl Mat1a Rbp1 Gdi2 Psmg1
Rad23b Hsd3b7 Psma6 Adi1 Tsc22d1 Fah Pgam1 Bsg Srd5a1 Copz2 Thnsl2 Stat2 Psma5 Fam98a Psmb3 Apoe Enpp2 Plau Dpyd Nr1i2 Acox1 Hoga1 Bola1 Osbpl9 LOC120101643
Marchf6 Eef1b2 Rps20 Fahd1 Ndufb8 Pccb Acox2 Reep6 Npm1 Baz1b Hnrnpa1 Plac8 Lcat Swi5 Timm13 Slc40a1 Fh LOC498277 Ppp1ca Cox7a2l Rps8 Rnf139 Psmd4 Ipo7 Dpys
Pbld1 Tcp1 Rpl32 LOC685548 Ndufb11 Minpp1 Mtarc1 Yipf5 Etfb Bfar Cyp1a2 Hsd17b2 Eif2s1 Slco1a1 Cbr4 Ak2 Nudt4 Uqcrh Nipsnap1 Fmo5 Acadm Rnf181 Nrbp2 Urah Ang
Cisd1 Pdia4 Psme4 Stk38 Ubr7 Atp6v1c1 Atp1b1 Degs1 Msmo1 Slc38a3 Dcxr Sar1b Rpl12 Sdhb Bzw1 Psma2 Cldn3 Fetub Rack1 Hp Arl6ip5 Lhpp Scp2 Rps6 Pah
Cycs Acyp1 Glul Slc22a18 Cox7b Serpina3c Use1 Vps29 Vdac2 Cdo1 Acadvl Sds Rab11a Fmo1 Akr1c14 Lamp2 Slc37a4 Phb2 Cdc42 Dgat2 Wbp1l Hbp1 Bckdhb Anpep RGD1565889
Hspb3 Mrpl28 Cpt1a Msrb1 Slc25a10 Serpina3n Pold4 Etf1 Gdf15 Aifm1 Tmem126a Orm1 Sdf2l1

Down-regulated or lower (261):
Vmp1, Cxxc5, Gc, Mif, Galnt2, Ccs, Cideb, Sub1, Pyroxd2, Dusp7, Slc25a30, Gadd45a, Cops9, Cpb2, Dapk1, Anp32a, Araf, Amfr, Adamts1, Sigmar1, Ddx6, Cox5a, Timm8a1, Popdc2, Faap24,
Bri3, Copz1, Ghdc, Cyp7a1, Rps11, Fbxw5, Decr1, Hmga2, RGD1561181, Tspan12, Perp, Psme1, Apoa5, Mbl1, Hrg, SULT1C1, Smad5, Dram2, Gstt3, Pcmtd2, Rpl6, Dhrs3, Cib1, Smpd1, Plpp3,
Retsat, Asgr2, Mrps33, Clpx, Prph, Gabarap, Ei24, Tubb4b, Mef2a, Zfp36, Agpat2, Fkbp1a, C13h1orf115, Stmp1, Ostf1, Sc5d, Slc22a7, Rbm8a, Plin3, Shfl, Ppp1r3c, Pnrc1, Xirp1, Ldha, Nr1h4,
Lrp6, Tpt1, Ibsp, Nlgn2, Rbm25l1, Psma4, Cpd, Prodh2, Slc4a4, Jagn1, G0s2, Hhex, Stbd1, Eif3h, Ndufa3, Tacr1, Cyp2c11, Mrps5, Eif5, Fbxo9, Hnrnpm, C2, Wdr13, Pecr, Tmpo,
Pck1, Rab38, Cavin3, Cdip1, Ephx2, Egfr, Tob2, Atp5mc3, Adipor2, Hectd1, Sars1, Usp3, Gars1, Ube2f, Ncln, Cyp2f4, Yars1, Slc16a1, Furin, Nipsnap3a, Pemt, Mxd4, Kmt2b, Fabp7, Nptxr,
Ltap1, Mgst1, Stt3b, Churc1, Ptcd3, Akap4, Rps3a, Slc25a25, Pon1, Pgrmc2, Gmppa, Ldhal1, Prr14, Tat, Mpnd, Zfp36l1, Fcgrt, Lamtor4, Hspa8, Mfsd2a, Vkorc1, Mag, Desi2, Irf2bpl, Stac3,
CES5, Tmed10, Prelid1, Maob, LOC120102456, Mgat1, Adh1c, Cyp51, F5, Dio1, P4hb, Nudt7, Sert1, Olig1, Insig2, Xylb, Pigr, C5h1orf210, Tmem223, Nrep, G6pc1, Tsku, Cpne3, Khk, Aldh3a2,
Acly, Tmem256, Helz2, Slc10a1, Glod5, Pklr, Arf5, Adora3, Chst10, Tmem205, Isca2, Banf1, Abcb11, Map3k12, Rtl8a, Wsb2, Lman1, Hao2, Katnbl1, Acp2, Psmb7, Clu, Vps51, Nedd4, Cert1,
Rbbp7, A2m, Apoa2, Rac1, Ndufa5, Dusp2, Fads1, Hadh, Ugdh, Asgr1, Gsr, Mrps25, Rps15, Guk1, C1qc, RGD1565157, Atp5mc2, Prdx1, Hand1, Kcna2, Gsta2, Selenof, Cxcl12, Stat3, Serpina10,
Inhbe, Spp2, Snrpel1, Fabp1, Nomo1, Rrp7a, Mtdh, Tmed9, Med1, Slpi, Cyp3a23-3a1, Gda, Nme3, C3, Vtn, Nme2, Cd74, Wbp2, Alb, Depp1, Slc38a2, Gsap, Pabir1, Tagln2, Sparc,
Gys2, Capn15, Sumo3, Npc2, Myd88, Rnls, Immt, Lhfpl3, Eci3, C9, Polr2f

Gene list: Meloxicam-6 mg/kg in Corn Oil-Rat-Liver-0.25d
